FR-139317
Homo sapiens, Enrichr library LINCS L1000 Chem Pert Consensus Sigs

Set type: genes differentially expressed after treatment with a drug or compound
Resource: https://maayanlab.cloud/sigcom-lincs/#/Download

Up-regulated or higher (245):
PCSK6 OLFML2A BHMT2 IFITM3 IMPA2 ABHD17A ELP1 KLHL41 KDR PLTP CIAPIN1 TPSAB1 FAM171A1 CYP2J2 HNRNPA0 NPIPB3 IGSF1 TNFRSF1A CLEC2B ABCA8 DLK1 CFI CPE MS4A6A PLD3
NR2F2 CYP26B1 GASK1B SLC37A4 EMCN TENT5C SYNJ2 LYZ AK1 ALCAM IFI44 RCAN2 DLD IVD MUC4 FCER1A CDC20 LRRC17 SAMHD1 CD93 ID1 CP TSPAN12 PLA2G2A FABP5
PDAP1 TCTA ZFPM2 LGALS3BP PNMA8A KCNJ2 RNASE6 SPAG6 KLHDC3 LDB2 TLR4 ARPC1A CDC25B ITM2A OSR2 TRIP13 LXN RARRES1 CNPY3 SERPINF1 FRZB ETS2 KYNU AKR1C2 ZSCAN31
A2M NPY1R NR2F1 PDE4D SKP2 BTBD3 GRWD1 CHAC1 GLCE PALMD IFIT1 FLT3 NDRG2 RPS4Y1 APH1A FLT1 GALNT6 EIF1AY MAGEA3 USP7 PECR ENPP2 DNASE1L3 ALDH1A1 CXCL12
GNAS PERP VAV3 ZIC1 TSPYL4 PGAM1 HSPA8 KDM5D AP1S1 LYN EPHB2 RNASE1 IL18 BAX HBD GJA1 CCR2 CD14 CYC1 CXCL10 STC1 PEG3 ADAMTS5 PHACTR2 ABLIM1
ACTB LPAR6 CXCL11 CCNE1 SEMA4C BEX3 TCF4 TUBA1A TACC3 CD36 FRMD4B CPVL HLF RELN RBP4 GIMAP6 TRMT2B IFNAR1 THAP7 POLR2I ADAMDEC1 COL18A1 PLK2 CALHM2 USP13
ZNF264 ZNF512B PLAGL1 AKR1C1 MIS18A PRDX2 STAB1 COG7 NID2 MMP10 SPARCL1 ACAA2 EPHX1 IFITM2 MAGEA6 GUCY1A1 LMNB1 IL6R TPD52L1 MSMB IFITM1 TSPAN13 GIMAP4 NME4 PCSK1
KLHL27 IDO1 ATP5F1D TNNT1 BZW2 EPB41L4B TPSB2 HSPB8 MUC16 SPART USP1 PITX1 TBC1D31 IFIT5 ELP5 DLC1 RAD54B KRT6A AQP3 TNNC1 FIS1 PLK1 RHOBTB3 TGFBI ZNF91
MAP7 EXPH5 TUBB TAX1BP3 SLC38A1 RHOBTB1 SELENOP HPRT1 HIRA TNFRSF11B ZNF652 HPGDS EPHB4 IDH2 SLAMF7 C1QBP CCNF CLU CHGB NDRG4 SLC2A4RG RGS5 ZNF22 MPZL2 TSPAN7
CNOT3 CARD10 CTBP1 MSL1 CPA3 PDGFD LAPTM4B IFI44L TBC1D2B MCTP1 STAM MAF TM4SF1 NCK1 GPX3 AKR1C3 CD96 ENPEP P2RY14 IFI27

Down-regulated or lower (246):
GOLT1B, ANXA3, MMP7, HMGCS1, PTX3, VTCN1, ENO2, SH3BP5, GAS7, ANKRD10, ITGAM, TREM1, SLC24A3, SLC43A3, VPREB3, BMP2, PNMA2, CKS2, ELOVL5, UBE2A, SGCE, CYP1B1, CAST, CEACAM6, PFKFB3,
ITGBL1, TIPARP, HSPA6, CHMP4A, LTBP1, TAF1D, TPP1, RNASE3, FOSB, FBP1, SLC7A7, ETNK1, NAV2, ALG13, FGR, RUNX1, RAMP1, KRT15, MYH11, MOXD1, IRS2, SMYD2, FBXL12, SERPINA3, E2F2,
LASP1, PRODH, ABCC5, YPEL5, TRIO, MME, CRISPLD2, TMEM131, KDM6A, SYT17, CXCL8, HIBCH, EPHB6, GM2A, DLL3, PTPRE, PHACTR1, ALOX5, ACSL1, WNT5B, SCGB2A2, TMPRSS3, CDC42EP3, LYST, GOLM1,
MANF, DSP, WSB1, FGFR2, RAG1, VIM, TENM4, BCL2A1, KRT7, MCUR1, MEIS2, EFEMP1, DMD, HSPA13, ATP6V0E1, IGFBP2, EGR3, INHBA, ATP2B1, FARP1, HERPUD1, UBE2E3, GOLGB1, WASHC4, MAOB,
AREG, BEX1, ZBTB18, LBH, CRIP1, JMJD6, RETN, CSRP1, PIP, LY75, S100A12, CNN1, SCGB1D2, NUDT11, GAS1, AEBP1, ADAM9, CXCL5, CDK5RAP3, SMC1A, PFKM, CD55, CAMP, RNF128, FDFT1,
MSMO1, ANO1, DCT, TPM2, CRYBG1, DEFA4, COL11A1, CD9, ATF3, PAX5, CNOT4, CDKN1A, MLPH, GSDMB, IER5, MT1X, TFF2, PGLYRP1, ABAT, ABCC4, MT1H, SDC4, STX1A, HAS2, MT1G,
PDIA6, KCNN1, CD79A, PRG2, KCNN4, BIRC3, FBXO11, NFATC3, ACSL3, MYO6, TKTL1, DNAJB1, BHLHE41, TMEM255A, HOXB6, VDR, MAOA, SLC39A14, HEPH, GADD45B, TACSTD2, TCL1A, POU2AF1, MS4A3, ISG20,
G3BP1, PLAT, FHOD3, GAD1, LTF, GLA, TSC22D3, CCL4, SULT1C2, CDC45, VAMP8, ATP1A1, NBPF10, TDRD7, MYH10, RAB11FIP1, SUSD6, TMEM123, TFF3, ARHGEF4, TM4SF4, TNC, FZD5, ETV5, SRPX,
ADIPOR2, SPOCK1, EPN2, ANXA10, SFRP1, SPINK1, TNFRSF10B, MS4A1, EMP1, CEP57, GALNT10, L1CAM, ZDHHC11, KDM3A, CDH2, ZBTB16, ATOX1, GOLGA8A, LRP4, CRISP3, SULF1, CCDC93, CAPN2, DNAJC6, SLC1A1,
CETN2, GPX1, AAMDC, MXI1, CYB5A, CDK14, SYBU, NT5E, AZGP1, RECQL, KRT23, S100A11, CTSE, TIMM9, F13A1, CD59, IKZF1, CD52, GSTP1, VCAN, ABCC3
